# BRD-K17749779

Organism: Homo sapiens
Source: Harmonizome dataset LINCS L1000 CMAP Chemical Perturbation Consensus Signatures
Set type: small molecule perturbation
Association: gene-small molecule associations by differential expression of gene following small molecule perturbation
Measurement: gene expression by L1000 assay

Increased expression (269):
GPR15, MRPL12, PMVK, CETN3, OGDH, COASY, VAV2, PTK7, POLM, GRIN2C, MYCNOS, TNFRSF8, SMG9, EPHB4, HAUS7, SLC66A3, GPS1, BCL7C, TRIM5, THRB, RNH1, FASN, CST5, RHBG, ECH1,
TXNL4B, NBEAL2, RORC, SMARCB1, ARHGDIA, TPSG1, TRAF4, TRABD, CBX8, ZNF343, KDM4B, FOXD1, CLDN17, DHX58, CHRNA6, NAA10, ORAI2, ZNF221, ROR2, CENPX, AAAS, RHOC, DIPK2B, ACVRL1, PMM2,
PRDM12, OXLD1, EPHB1, CAMK4, TNFRSF4, CAV1, PDAP1, COQ4, CABIN1, ZP2, H2AC14, MAP3K12, MAPT, SLC6A7, ACD, DPY19L1, TWIST1, FHOD1, LY6E, RUSF1, CPLANE2, HEMK2, TRADD, GRIA1, EFNA4,
GUCY1B2, PTMS, AGGF1, THG1L, FAM76A, FBXL6, RGCC, H2AC13, FRMD8, MXD4, AP1B1, EGLN3, ARHGEF38, PYCR3, BCAS4, IL17RC, MICAL3, EFNA3, F2R, CYBC1, PRKCE, SIN3B, PDCD6, APRT, SIRT4,
ADAM11, CRYBB2P1, ABCD1, FAM86C1P, NRBP1, NPAS2, RAC3, FOXL2, TESK1, HTR1A, SOSTDC1, LIMS3, POLR2E, ALX4, TSPAN9, IFNGR2, PON3, HMOX2, PEX16, HESX1, BAD, MLN, TYMP, LMF2, PIDD1,
BCKDK, PLD2, MGMT, TMEM208, BET1L, CTDSPL, TKFC, INVS, CLCN2, GPATCH4, FXYD5, IFT22, FDXR, CCNP, VAMP5, HSD3B1, KIRREL1, OPRPN, TRMT2A, ECE1, SIRT6, RPS6KA4, TEX13B, PPP5C, TAF1C,
CAMTA2, SLC25A22, TMEM259, NPY6RP, AP4M1, TPRA1, LAMTOR2, HIPK2, TAFAZZIN, TLK1, CREB3, NOC4L, MGAT4B, TAGLN2, CLDN11, OR5I1, MEGF6, MZF1, GALT, TWF2, RLBP1, PLXNB3, DUS2, GAS8-AS1, PKD1,
SYMPK, TNFAIP1, STK10, DOC2B, EWSR1, KRT83, CLDN15, TRMU, ARMC7, TRIM14, CASZ1, HGS, OGFOD3, COQ6, B4GALT2, SHC1, HEMK1, NREP, CHPF2, COL9A3, HAUS4, VPS72, ZNF821, KLF6, NT5C,
MFSD11, PROCR, COQ8B, ST3GAL2, BOLA1, TBX1, CLPP, PGLS, PTK6, FLNA, NFIC, EVA1B, SCNN1B, DSCR4, OGFR, IQSEC2, BCAP29, ACTR1B, ADAMTS3, NFATC4, SAMD4B, PAX7, PSD4, CAD, TMPRSS6,
PXMP2, SCN8A, SNCB, ZNF573, ADAM15, MZT2A, HOMER3, FRMD4A, SLC35F6, DOT1L, ELAC1, DHODH, IL2RA, GNB2, SIVA1, NXPH4, TPI1, E2F4, GNG13, MRPL19, LGALS13, AUP1, NIT1, RIPOR1, KCNA1,
ACADS, SPTB, CCDC177, SLC2A4RG, IKBKB, ZNF205-AS1, RPAIN, NPPC, PTGER1, TUBA3D, VIPR1, PRORP, GFER, ABCB8, HDAC11, PDLIM7, TAS2R13, PON2, DHX38

Decreased expression (184):
AARS1, C9orf78, FBXO34, THADA, SRPRA, PTTG3P, NEO1, HSF2, ERCC6L, RERGL, YOD1, MTCH1, JAG1, ZEB2, ARG2, YES1, NINJ2, DHX57, RNF8, FBXL4, DBF4, SNIP1, NPC2, LRP8, RNPS1,
ZNF175, P2RY13, IL7R, CDK12, MRAP, DPF2, SELENBP1, ZDHHC7, MAPRE1, DYRK2, ARID4A, RRN3, TTC13, CDH1, CX3CR1, RP2, BTC, GIMAP4, LRRC15, DYNC1LI2, CRISPLD2, PLAUR, CYBB, RTN3, DLGAP5,
PYGL, MAGED1, MARK1, PPP2R2A, CENPC, FAM168A, MFSD1, PRKAR2A, GPR183, RAP2B, CCDC186, DNAJC3, CASC3, TRIB2, ID4, CYTIP, DEPDC1, PTPRN, AGTPBP1, ALDH3A2, CAMSAP1, STIL, FYN, KCNS3, ST3GAL6,
RTF2, KMT5B, MYLK, URB2, GALNT1, GFOD3P, KLHL21, AFG2B, DDX43, PBRM1, PABPC4, DNTTIP2, CCDC81, ERLIN2, AOAH, LAT2, TBC1D4, TCEAL4, STAC, CABYR, FOXO3, KEL, STX3, C1S, TUBA1B,
USP8, ELF2, LHFPL6, RIT1, SATB1, TSPYL1, RRP1B, PIK3R4, SLC37A4, CDC40, MBNL3, HEXIM1, SMG8, PIK3CG, MILR1, FAM171A1, CASP9, RNF38, BAG5, UTP3, GOLGA8A, CUL2, PIK3CD, ZNF165, TRIM24,
FUBP3, MAN2A2, RNF6, OGFRL1, CD38, UBAP1, ANAPC5, PIPOX, COX15, PPP4R2, FASLG, QRICH1, NUP155, CLEC4A, MIR22HG, OSBP, PTTG1, VCL, MAP2K1, ASB6, RAB1B, GSPT2, AKAP7, CPAP, CYFIP1,
SLC7A8, CYRIA, MALT1, PLAA, NCSTN, SLC9A6, SLC11A2, PRSS8, EPHX2, IL1RN, GCLC, ESRP2, VPREB1, PIP4K2C, SRPRB, HS3ST3A1, SRPK1, ANKRD1, UBE4B, RCOR1, FPR1, MCM10, INTS6, NCAPD3, VCPIP1,
DPYSL4, TRIT1, UFL1, ZNF106, CDK13, EIF4EBP2, AGO1, BBS1, MUL1
